Organism: Homo sapiens
Source: Enrichr library LINCS L1000 Chem Pert
Set type: genes differentially expressed after treatment with a drug or compound
Resource: https://clue.io/

Up-regulated or higher (46):
ACAA2, ADH5, AMACR, APOC1, ARID5B, ATP2B1, ATP2B2, ATP9A, BAP1, BHLHE40, C6orf62, CACYBP, CAPN10, CARMIL1, CD209, CDC14B, CDC20, CDC45, CDH3, CLEC4A, CLU, CPS1, CUL4B, DECR2, DKK3,
DSG2, EP400, FAIM, FMO2, GFUS, GOLGA1, GTF2H3, HDAC6, HLTF, ITCH, ITPR1, MIA2, NAXD, NOTCH1, NR4A3, PPIL2, PREPL, RAB27A, SORBS3, TLCD3A, TRIM13

Down-regulated or lower (13):
ALX3, ARHGAP26, ATF7IP, CALCRL, CYB561, FAM234B, HOXA10, IGSF3, LMX1B, MYCBP2, NRAS, NRG1, NTRK2

Gene set: CPC017 MCF7 6H-dichlorobenzamil-10.0
